Bestatin_A-172
Homo sapiens, Harmonizome dataset Tahoe Therapeutics Tahoe 100M Perturbation Atlas

Bestatin perturbation in A-172 cell line (Tahoe Therapeutics)

Set type: drug perturbation
Association: gene-drug perturbation associations by differential expression of gene following drug perturbation
Measurement: gene expression by RNA-seq

Increased expression (100):
SPARC TMSB10 MT2A VIM IGFBP3 PODXL NDRG1 GAPDH PTMA S100A10 RPS3 FTL SQSTM1 RPL37A FLNB PRRC2C KCNMA1 RPS8 RPL23 EIF1 HLA-B B2M CALR PLAT KLF6
RPS6 RPL12 IFITM3 SLC25A37 MXI1 RPS19 TPT1 LDHA CSTB PABPC1 RPLP2 RPL36 RPS12 YWHAG RACK1 S100A6 DDIT4 CCL5 WSB1 RPLP1 ACBD3 SERPINE2 ERRFI1 GADD45B HSP90AB1
RPL26 COL3A1 CALM1 P4HA1 LMNA SEPTIN9 ACTN1 ABCA1 RPL31 PSMA7 RPL35A ENO1 EEF2 NACA RPS14 FUS DLG1 ZFP36L1 RPS27 ERO1A PLAUR S100A11 RPS27A RPL28 SPTBN1
RPL7A APP SEC61G RPS17 RPS23 SERF2 EZR RPL11 SH3BP5 ELL2 RABGEF1 HELZ GUK1 NAP1L1 SRP14 RPL35 RPS4X RPS11 RPL32 ARL6IP1 LOC102724023 ADM DLGAP4 RPL37 HSPA9

Decreased expression (100):
- DCBLD2 (discoidin, CUB and LCCL domain containing 2)
- LOX (lysyl oxidase)
- NAV1 (neuron navigator 1)
- MAP1B (microtubule associated protein 1B)
- RSAD2 (radical S-adenosyl methionine domain containing 2)
- COL5A2 (collagen type V alpha 2 chain)
- AHNAK (AHNAK nucleoprotein)
- SERPINE1 (serpin family E member 1)
- CACNA2D3 (calcium voltage-gated channel auxiliary subunit alpha2delta 3)
- AKAP12 (A-kinase anchoring protein 12)
- KCNQ5 (potassium voltage-gated channel subfamily Q member 5)
- UAP1 (UDP-N-acetylglucosamine pyrophosphorylase 1)
- FBN1 (fibrillin 1)
- MX2 (MX dynamin like GTPase 2)
- CD44 (CD44 molecule (IN blood group))
- COL8A1 (collagen type VIII alpha 1 chain)
- PHLDA1 (pleckstrin homology like domain family A member 1)
- COL5A1 (collagen type V alpha 1 chain)
- CDH13 (cadherin 13)
- HSPA5 (heat shock protein family A (Hsp70) member 5)
- ADAMTS6 (ADAM metallopeptidase with thrombospondin type 1 motif 6)
- FBXL7 (F-box and leucine rich repeat protein 7)
- FSTL1 (follistatin like 1)
- SAMD9 (sterile alpha motif domain containing 9)
- RIGI (RNA sensor RIG-I)
- FNDC3B (fibronectin type III domain containing 3B)
- IFIT3 (interferon induced protein with tetratricopeptide repeats 3)
- LOC112694756 (uncharaterized LOC112694756)
- POTEF (POTE ankyrin domain family member F)
- TIMP2 (TIMP metallopeptidase inhibitor 2)
- SEMA5A (semaphorin 5A)
- COPA (coat protein complex I subunit alpha)
- TFPI (tissue factor pathway inhibitor)
- PARP14 (poly(ADP-ribose) polymerase family member 14)
- SLC39A11 (solute carrier family 39 member 11)
- MEIS2 (Meis homeobox 2)
- ADAM9 (ADAM metallopeptidase domain 9)
- GLIS3 (GLIS family zinc finger 3)
- FN1 (fibronectin 1)
- TAGLN2 (transgelin 2)
- ZBTB20 (zinc finger and BTB domain containing 20)
- PBX3 (PBX homeobox 3)
- RAI14 (retinoic acid induced 14)
- SLC5A3 (solute carrier family 5 member 3)
- DCLK2 (doublecortin like kinase 2)
- HIVEP3 (HIVEP zinc finger 3)
- RNF213 (ring finger protein 213)
- TAPBP (TAP binding protein)
- LAMC1 (laminin subunit gamma 1)
- STAT1 (signal transducer and activator of transcription 1)
- DKK1 (dickkopf Wnt signaling pathway inhibitor 1)
- ITGA2 (integrin subunit alpha 2)
- RUNX1 (RUNX family transcription factor 1)
- ABI3BP (ABI family member 3 binding protein)
- PLXNA2 (plexin A2)
- EFNA5 (ephrin A5)
- VEGFC (vascular endothelial growth factor C)
- SAMD9L (sterile alpha motif domain containing 9 like)
- SUCNR1 (succinate receptor 1)
- LRRFIP1 (LRR binding FLII interacting protein 1)
- PRELID2 (PRELI domain containing 2)
- ASH1L (ASH1 like histone lysine methyltransferase)
- EIF2AK2 (eukaryotic translation initiation factor 2 alpha kinase 2)
- DST (dystonin)
- TRIO (trio Rho guanine nucleotide exchange factor)
- TENM3 (teneurin transmembrane protein 3)
- ZC3HAV1 (zinc finger CCCH-type containing, antiviral 1)
- ANKRD36 (ankyrin repeat domain 36)
- GLS2 (glutaminase 2)
- LGALS3BP (galectin 3 binding protein)
- AGAP1 (ArfGAP with GTPase domain, ankyrin repeat and PH domain 1)
- DDX60L (DExD/H-box 60 like)
- WARS1 (tryptophanyl-tRNA synthetase 1)
- ITGA3 (integrin subunit alpha 3)
- AKT3 (AKT serine/threonine kinase 3)
- GFPT1 (glutamine--fructose-6-phosphate transaminase 1)
- NFKBIZ (NFKB inhibitor zeta)
- SOD2 (superoxide dismutase 2)
- MACF1 (microtubule actin crosslinking factor 1)
- PLSCR1 (phospholipid scramblase 1)
- IFIT2 (interferon induced protein with tetratricopeptide repeats 2)
- FNIP1 (folliculin interacting protein 1)
- PDIA3 (protein disulfide isomerase family A member 3)
- EGFR (epidermal growth factor receptor)
- NHS (NHS actin remodeling regulator)
- MAP4K4 (mitogen-activated protein kinase kinase kinase kinase 4)
- VMP1 (vacuole membrane protein 1)
- MBD5 (methyl-CpG binding domain protein 5)
- IMMP2L (inner mitochondrial membrane peptidase subunit 2)
- SP100 (SP100 nuclear body protein)
- CENPF (centromere protein F)
- DPYSL2 (dihydropyrimidinase like 2)
- DPYSL3 (dihydropyrimidinase like 3)
- MB21D2 (Mab-21 domain containing 2)
- CEP170 (centrosomal protein 170)
- TAOK1 (TAO kinase 1)
- MYOF (myoferlin)
- ZNF207 (zinc finger protein 207)
- TPM1 (tropomyosin 1)
- ANXA2 (annexin A2)
